Organism: Homo sapiens
Source: Harmonizome dataset Tahoe Therapeutics Tahoe 100M Perturbation Atlas
Set type: drug perturbation
Association: gene-drug perturbation associations by differential expression of gene following drug perturbation
Measurement: gene expression by RNA-seq

Increased expression (100):
RPS12, RPL37A, RPS3, EREG, PNISR, SRRM2, RPL9, RPL36, LUC7L3, DDIT4, TNS4, RPL37, RPL17-C18orf32, SET, ESRP1, SLC25A3, RPS6, HNRNPH1, RPL11, RPL26, RPL18, FLNB, RPL30, TAF1D, GPRC5A,
YTHDC1, RPL13A, FAM13A, KLF3, MKNK2, UQCRB, AREG, RBM25, CD46, S100P, VDR, RPS29, PTMA, CCNL1, RPS27A, ANP32B, COX6C, RPL7, THOC2, RPS27, PABPN1, RPS17, INSIG2, TMEM45B, RPL21,
VIM, DNAJC15, SRSF11, KIF16B, RPS7, TIAL1, ATF4, PRRC2C, ARGLU1, TFF3, ZBTB7A, NACA, ZBTB20, EIF2S2, ANKRD36, WDR11, RPL36AL, RNF145, RPL23, RPS19, PNN, RBM26, SERINC1, RPLP2, ADD3,
CNOT8, NAP1L1, EIF5B, N4BP2L2, CDK19, COX5A, IP6K2, ST3GAL4, MDM2, NDUFB4, EPCAM, TPR, SESN1, RABL6, TMEM165, PCCA, PCBP2, RPL31, CELF1, ADAM9, GPX4, TPI1, CCNC, NFE2L1, LRIG2

Decreased expression (100):
- GAPDH (glyceraldehyde-3-phosphate dehydrogenase)
- HSP90B1 (heat shock protein 90 beta family member 1)
- HSPA5 (heat shock protein family A (Hsp70) member 5)
- SLC12A2 (solute carrier family 12 member 2)
- GMDS (GDP-mannose 4,6-dehydratase)
- CD55 (CD55 molecule (Cromer blood group))
- FAT1 (FAT atypical cadherin 1)
- LMO7 (LIM domain 7)
- SPTBN1 (spectrin beta, non-erythrocytic 1)
- ASPH (aspartate beta-hydroxylase)
- LOC112694756 (uncharaterized LOC112694756)
- CEMIP (cell migration inducing hyaluronidase 1)
- MYO1E (myosin IE)
- GPHN (gephyrin)
- NPSR1 (neuropeptide S receptor 1)
- KRT18 (keratin 18)
- SLC7A11 (solute carrier family 7 member 11)
- EZR (ezrin)
- TPT1 (tumor protein, translationally-controlled 1)
- H1-0 (H1.0 linker histone)
- AHNAK (AHNAK nucleoprotein)
- PABPC1 (poly(A) binding protein cytoplasmic 1)
- ACTG1 (actin gamma 1)
- GREB1L (GREB1 like retinoic acid receptor coactivator)
- CALR (calreticulin)
- LDHA (lactate dehydrogenase A)
- GRIN2B (glutamate ionotropic receptor NMDA type subunit 2B)
- EXT1 (exostosin glycosyltransferase 1)
- KRT8 (keratin 8)
- UBC (ubiquitin C)
- P4HB (prolyl 4-hydroxylase subunit beta)
- ATP1B1 (ATPase Na+/K+ transporting subunit beta 1)
- TNFRSF10B (TNF receptor superfamily member 10b)
- S100A10 (S100 calcium binding protein A10)
- ENO1 (enolase 1)
- TNFRSF21 (TNF receptor superfamily member 21)
- AGR2 (anterior gradient 2, protein disulphide isomerase family member)
- PDIA3 (protein disulfide isomerase family A member 3)
- MED13 (mediator complex subunit 13)
- AGAP1 (ArfGAP with GTPase domain, ankyrin repeat and PH domain 1)
- RPLP0 (ribosomal protein lateral stalk subunit P0)
- PDIA4 (protein disulfide isomerase family A member 4)
- HDLBP (high density lipoprotein binding protein)
- ITGA6 (integrin subunit alpha 6)
- TPM4 (tropomyosin 4)
- BCAT1 (branched chain amino acid transaminase 1)
- PSD3 (pleckstrin and Sec7 domain containing 3)
- PIGR (polymeric immunoglobulin receptor)
- ANXA1 (annexin A1)
- PTPRK (protein tyrosine phosphatase receptor type K)
- ATP2B1 (ATPase plasma membrane Ca2+ transporting 1)
- ERO1A (endoplasmic reticulum oxidoreductase 1 alpha)
- POTEF (POTE ankyrin domain family member F)
- ABLIM1 (actin binding LIM protein 1)
- FTH1 (ferritin heavy chain 1)
- EPS8 (EGFR pathway substrate 8, signaling adaptor)
- YWHAZ (tyrosine 3-monooxygenase/tryptophan 5-monooxygenase activation protein zeta)
- NDRG1 (N-myc downstream regulated 1)
- CANX (calnexin)
- LRRFIP1 (LRR binding FLII interacting protein 1)
- RPL8 (ribosomal protein L8)
- PPP3CA (protein phosphatase 3 catalytic subunit alpha)
- FOS (Fos proto-oncogene, AP-1 transcription factor subunit)
- ANXA2 (annexin A2)
- RHPN2 (rhophilin Rho GTPase binding protein 2)
- GAREM1 (GRB2 associated regulator of MAPK1 subtype 1)
- YBX1 (Y-box binding protein 1)
- SAMD5 (sterile alpha motif domain containing 5)
- APBB2 (amyloid beta precursor protein binding family B member 2)
- HSP90AB1 (heat shock protein 90 alpha family class B member 1)
- ITPRID2 (ITPR interacting domain containing 2)
- MYO5B (myosin VB)
- FOXO1 (forkhead box O1)
- ANTXR2 (ANTXR cell adhesion molecule 2)
- EHBP1 (EH domain binding protein 1)
- DSG2 (desmoglein 2)
- ANKRD17 (ankyrin repeat domain 17)
- GLG1 (golgi glycoprotein 1)
- BAIAP2L1 (BAR/IMD domain containing adaptor protein 2 like 1)
- MUC17 (mucin 17, cell surface associated)
- PPDPF (pancreatic progenitor cell differentiation and proliferation factor)
- TRIM2 (tripartite motif containing 2)
- PPIB (peptidylprolyl isomerase B)
- FHIP1A (FHF complex subunit HOOK interacting protein 1A)
- PRKDC (protein kinase, DNA-activated, catalytic subunit)
- RAB1A (RAB1A, member RAS oncogene family)
- CEMIP2 (cell migration inducing hyaluronidase 2)
- RPS24 (ribosomal protein S24)
- FNDC3B (fibronectin type III domain containing 3B)
- UBE2H (ubiquitin conjugating enzyme E2 H)
- HNRNPK (heterogeneous nuclear ribonucleoprotein K)
- SH3D19 (SH3 domain containing 19)
- SNX9 (sorting nexin 9)
- JMJD1C (jumonji domain containing 1C)
- RPS23 (ribosomal protein S23)
- EMP1 (epithelial membrane protein 1)
- HMGA1 (high mobility group AT-hook 1)
- ZSWIM6 (zinc finger SWIM-type containing 6)
- GFPT1 (glutamine--fructose-6-phosphate transaminase 1)
- SVIL (supervillin)

Gene set: Afatinib_LS 180
Afatinib perturbation in LS 180 cell line (Tahoe Therapeutics)
